# CPC006 A549 6H-akti-1/2-9.1

Organism: Homo sapiens
Source: Enrichr library LINCS L1000 Chem Pert
Set type: genes differentially expressed after treatment with a drug or compound
Resource: https://clue.io/

Up-regulated or higher (90):
ABI2, ACO2, ACTN2, ADD3, ADH5, AK2, AKR1C1, AOAH, APEH, APOOL, ARHGAP35, ASRGL1, ATAD2, ATP2C1, ATP6V0C, ATRAID, BTF3P11, C1orf56, C2CD5, C5, CA14, CA4, CACNA1G, CACYBP, CASC3,
CBFA2T2, CBLL1, CCDC144A, CCKBR, CCL25, CD55, CDC20, CDH3, CEP76, CIZ1, CLCNKB, CLN5, CLPX, CLTA, CROCCP3, DBP, DCAF10, DLGAP4, DNAH3, DSG2, EHD2, EPN2, EPS15, FOXF1, GAPDH,
GNG5, GTF2H3, HBB, HDAC6, IDUA, ITGA2, ITGA2B, ITIH3, JUN, LOC145678, LSM14A, MAPK1IP1L, MARS1, MNAT1, NAXD, NFIB, NOTCH1, NPC1, NPEPL1, NPM1, NQO2, NR2F6, NTRK2, PHKB, PLS1,
PNLIPRP2, PPP1R14B, PSORS1C2, PTGES, REEP4, RPA1, RPA2, SNCA, ST3GAL6, TRIM13, WASHC3, ZNF821, ZNF862, ZWINT, ZXDB

Down-regulated or lower (48):
- ABCB6 (ATP binding cassette subfamily B member 6 (LAN blood group))
- ACSBG1 (acyl-CoA synthetase bubblegum family member 1)
- ADRB1 (adrenoceptor beta 1)
- ADRB3 (adrenoceptor beta 3)
- AGPAT4 (1-acylglycerol-3-phosphate O-acyltransferase 4)
- AGTR1 (angiotensin II receptor type 1)
- AGTR2 (angiotensin II receptor type 2)
- AHNAK (AHNAK nucleoprotein)
- ANKRA2 (ankyrin repeat family A member 2)
- ASAP3 (ArfGAP with SH3 domain, ankyrin repeat and PH domain 3)
- BGN (biglycan)
- CACNB1 (calcium voltage-gated channel auxiliary subunit beta 1)
- CAPZA2 (capping actin protein of muscle Z-line subunit alpha 2)
- CASP1 (caspase 1)
- CCND3 (cyclin D3)
- CD69 (CD69 molecule)
- CDC42 (cell division cycle 42)
- CIB2 (calcium and integrin binding family member 2)
- CNIH1 (cornichon family member 1)
- COX5A (cytochrome c oxidase subunit 5A)
- DOCK6 (dedicator of cytokinesis 6)
- DPT (dermatopontin)
- DPY19L2P2 (DPY19L2 pseudogene 2)
- DVL1 (dishevelled segment polarity protein 1)
- EED (embryonic ectoderm development)
- EMC8 (ER membrane protein complex subunit 8)
- EML3 (EMAP like 3)
- ESRRA (estrogen related receptor alpha)
- FCMR (Fc mu receptor)
- HADHA (hydroxyacyl-CoA dehydrogenase trifunctional multienzyme complex subunit alpha)
- IARS2 (isoleucyl-tRNA synthetase 2, mitochondrial)
- IL13RA1 (interleukin 13 receptor subunit alpha 1)
- KDELR2 (KDEL endoplasmic reticulum protein retention receptor 2)
- KEAP1 (kelch like ECH associated protein 1)
- LDB3 (LIM domain binding 3)
- LYRM1 (LYR motif containing 1)
- MELK (maternal embryonic leucine zipper kinase)
- MTERF3 (mitochondrial transcription termination factor 3)
- NQO1 (NAD(P)H quinone dehydrogenase 1)
- PGRMC1 (progesterone receptor membrane component 1)
- SEC61A2 (SEC61 translocon subunit alpha 2)
- SH3BP5 (SH3 domain binding protein 5)
- SNTB2 (syntrophin beta 2)
- STAMBP (STAM binding protein)
- SZRD1 (SUZ RNA binding domain containing 1)
- TMA16 (translation machinery associated 16 homolog)
- WDR26 (WD repeat domain 26)
- XBP1 (X-box binding protein 1)
